Organism: Homo sapiens
Source: Enrichr library Table Mining of CRISPR Studies
Set type: hits from tables of published CRISPR screens

Genes (15):
- AFP (alpha fetoprotein)
- ABCB11 (ATP binding cassette subfamily B member 11)
- SERPINA1 (serpin family A member 1)
- ABCG2 (ATP binding cassette subfamily G member 2 (JR blood group))
- ABCB1 (ATP binding cassette subfamily B member 1)
- ABCB4 (ATP binding cassette subfamily B member 4)
- PIGR (polymeric immunoglobulin receptor)
- ALPL (alkaline phosphatase, biomineralization associated)
- SLC4A2 (solute carrier family 4 member 2)
- PLG (plasminogen)
- ATP8B1 (ATPase phospholipid transporting 8B1)
- ABCC2 (ATP binding cassette subfamily C member 2)
- CRP (C-reactive protein)
- LDLR (low density lipoprotein receptor)
- SLC10A1 (solute carrier family 10 member 1)

Gene set: Hepatocyte secreted membrane localized selected, PMC6605791 (Table1)
Study: PMC6605791
